Vertebrate Pcf11 Full-Length Chromatin-Bound GSE122708 2
Homo sapiens, Enrichr library RNAseq Automatic GEO Signatures Human

Study: GSE122708
Set type: genes differentially expressed between conditions of a GEO RNA-seq study

Up-regulated or higher (250):
A2M, AC003989.4, AC011043.1, AC011043.2, AC011841.1, AC090094.1, AC112229.1, AC156455.2, ACAP3, ACBD6, ACCS, ACP4, ADAM11, ADAM12, ADAM22, ADAM32, ADAMTSL3, ADARB2, ADGRA2, ADM5, AHRR, AKAP5, AL589743.1, ALPK2, AMH,
AMY2B, ANKRD18CP, ANKRD30BL, ANKRD9, ANO2, ANXA2R, AOC3, APOLD1, ATP2A1, BAIAP3, BCHE, BOLA2, BRICD5, BRINP3, C20orf204, C8orf44, CABLES2, CALML4, CAMK4, CASKIN1, CCDC17, CCDC62, CCDC78, CD163, CDH12,
CFAP53, CMTM1, CNTNAP4, COL11A2, COL27A1, COL7A1, CORO1A, COX20, CPNE7, CSPG4P11, CTC-303L1.1, CTD-3088G3.8, DNAAF8, DNAH17, DNAJC9, DNASE1, DNASE1L2, DNHD1, DSE, ENPP7, EPM2AIP1, ESPNL, EXOSC6, FAM120C, FAM149B1,
FAM228B, FBXO15, FILIP1, FN1, GALT, GIGYF1, GOLGA2P5, GPAT2, GPC5, GPR135, GRIP2, GUSBP1, HCFC1R1, HORMAD1, IL11RA, IL12RB2, IL3RA, IL9RP3, ISL1, ITGB1BP2, ITGB7, KAZALD1, KIAA1328, KLB, KLHL3,
KLRA1P, KMO, KRABD5, KRT18P31, KRT40, KRT8P29, LEAP2, LMTK1, LRRN4CL, MAB21L2, MAB21L3, MAGOHB, MAMDC4, MAPK8IP3, MC1R, MCRIP2P1, MEGF11, METTL21A, MFNG, MIR1915HG, MKRN9P, MROH1, MROH6, MTHFD2L, MUC16,
MYO1A, MYRF, NALCN, NDRG4, NFE2L3, NLK, NLRC5, NMNAT1P5, NPIPA1, NPR2, NUP210L, OFD1P17, OGFOD1P1, OR2A9P, OVGP1, OXNAD1, PA2G4P4, PAQR6, PARD6G, PAX8, PCDH12, PCF11, PCSK5, PDZD2, PGM5P2,
PHLDA1, PKD1, PKD1P1, PLCH2, PLD1, PLEKHG5, PLIN4, PPL, PPP1R26P1, PPP1R3F, PRSS30P, PRSS53, PTCD2, PTMAP4, PZP2P, RAP2B, REXO1L1P, RGS17, RHBDF1, RHBDL1, RIMS1, RIT1, RNF166, RNF225, RP1-102E24.1,
RP1-37M3.8, RP11-106M3.2, RP11-113K21.3, RP11-1223D19.5, RP11-1223D19.6, RP11-192H23.4, RP11-308D16.2, RP11-309L24.4, RP11-345J4.5, RP11-536C10.3, RP11-69H7.2, RP11-726G1.1, RP11-739N20.3, RP11-823P9.3, RP11-958N24.1, RPL23AP82, RUNDC3A, SACK1E, SCN8A, SEC31B, SLC10A5, SLC12A1, SLC35G2, SLC7A5P1, SMG1P1,
SMG1P2, SMG1P3, SMG1P5, SMG1P6, SMG1P7, SOCS3, SPINK9, SPRN, SPTLC3, SRD5A1, SUSD5, SYTL2, TAS2R3, TAS2R4, TAS2R5, TBC1D3L, TBC1D8, TDRD6, TIGD7, TJP3, TLE4, TLL1, TMED11P, TMPRSS11D, TNXB,
TRPM3, TRPV1, TTC23L, TTC6, TTLL3, USH2A, VARS2, VWA5B2, VWDE, WDR38, WNT8B, YJEFN3, ZBTB45P1, ZBTB46, ZDHHC11, ZNF117, ZNF251, ZNF34, ZNF442, ZNF471, ZNF493, ZNF500, ZNF79, ZNF831, ZNF91

Down-regulated or lower (250):
ITGAV PGRMC1 CCNI RNF150 RPS14 VMA21 PIGK RCN1 TM9SF2 CALU GGH RPL4 TMED2 WLS L1CAM TMED10 LTAP1 DSG2 M6PR PSAP SGPP1 USO1 COX6A1 TIMP3 ZFHX3
COPB1 TSPAN7 EIF5A RPS10 HPD CANX SLC35D1 PRDX1 PTGFRN PSMB4 PSMD2 GCLM ACSL3 IL6ST ABCD3 CTSL SLC30A1 TMEM123 PSMA4 CEPT1 SLC3A2 IGSF3 RPL18 TFRC EXT2
ATL3 HACD2 PPIA BRI3BP RPL5 PRKD3 ATP6V1A P4HB COL25A1 ZNF106 H2AZ1 PGAM1 ACTR2 WDR6 NRAS TXN LAPTM4B LGR4 MAN1A2 RDX EFEMP1 SELENOF MET CD24 LAPTM4A
DDX6 SLC7A5 ATP6V0B RPL26 RPS7 H1-2 PRDX3 CSDE1 GLA GPD2 SSX2IP RIMBP3C SMARCC1 ACADM MTDH RPS27A NUS1 TM9SF3 CLIC1 SARAF GNG12 IP6K1 MORF4L2 CD83 GSR
OGFRL1 HINT1 ARL6IP1 STOM UBE2Z CHCHD2 YWHAQ RACGAP1 RPS18 TXNDC5 SCD UBE4A DEPDC1 TM4SF1 BPNT2 UBA1 SLC2A1 NRSN1 MAGT1 AHCYL1 PEG10 GLRX5 ATP1A1 EZR MYH10
HSP90B1 TMBIM6 H4C11 COPZ1 PLLP SMC1A CHP1 PSMA1 CALR API5 HSP90AA1 NDC1 MLEC ESYT1 SLC30A7 RAPH1 RPS13 DDX3X CYP51A1 H1-5 PLCG2 TMTC3 CDC50A SLC39A9 FAM168B
CTNNB1 SERINC1 SEPTIN11 HOOK1 PLS3 H2AC6 AGL MAL2 SRGN AFDN GLO1 GNS SLC16A1 SEL1L IARS2 VANGL1 KBTBD6 GHITM NDUFB9 RPL7A CLIC4 PPT1 MAPK9 PDK3 IL13RA1
RPLP0 UGT3A1 B4GALT1 HSPA9 PRNP G3BP2 CPNE3 KITLG TOP2A DAG1 YIPF5 ATP7A P3H2 TUBA1B HS2ST1 HSPA5 SCARB2 ZMPSTE24 NOTCH2 H2AC13 RPL27 CD63 LDHB EEF1A1 ATP5PB
PRDX4 TMEM14C NQO1 PDIA6 WWTR1 SSR1 PPEF2 LPL EML2 SURF4 SYPL1 PGM1 MAPK4 RAN RPL7 PERP CCT4 C8orf33 COXFA4 SESN3 LMAN1 FRRS1 TOMM20 H1-4 TRAM1
TMEM33 ATP1B3 TGFBR1 SLC35B2 SLC39A14 ACTG1 KDELR2 KPNA6 ARL6IP5 RRM2 RPN1 ITGB1 RPL9P8 CD109 USP1 DHCR24 CLTC PGK1 RPS4X ATP5F1B CPT1A CAP1 H2AC19 MTPN PPP1CB
